Set: DSC2
Species: Homo sapiens
Database: Harmonizome dataset CM4AI KOLF21J CRISPRi Gene Perturbation Atlas
Description: desmocollin 2. This gene encodes a member of the desmocollin protein subfamily. Desmocollins, along with desmogleins, are cadherin-like transmembrane glycoproteins that are major components of the desmosome. Desmosomes are cell-cell junctions that help resist shearing forces and are found in high concentrations in cells subject to mechanical stress. This gene is found in a cluster with other desmocollin family members on chromosome 18. Mutations in this gene are associated with arrhythmogenic right ventricular dysplasia-11, and reduced protein expression has been described in several types of cancer. Alternative splicing results in multiple transcript variants. [provided by RefSeq, Feb 2015] (NCBI Entrez Gene Database, 1824)
Set type: gene perturbation
Association: gene-gene perturbation associations by differential expression of gene A following perturbation of gene B
Measurement: gene expression by RNA-seq

Increased expression (210):
RNF17, SSTR1, HYAL4, PKD1L1, RRAD, GJB5, UCP1, OLFM4, RSPO3, ADH1A, TNNI2, CD160, FOLR1, LILRA6, NYAP2, PKDCC, NR1H4, HPCAL4, PLIN1, RSPH6A, FABP1, GRIA2, PBOV1, SP5, REM1,
STEAP4, EMCN, SMCO3, HIGD1C, RHOJ, PITX1, AMPD1, MYO1G, ATOH1, SPINT3, REN, ANKRD34A, BAAT, RGPD3, KHDC3L, RLN1, LGI1, HGD, NELFE, HLF, LOC107986837, OR1C1, FOXC1, ARMCX5-GPRASP2, REP15,
GATA1, KL, OSTN, PRG4, ABCB11, IQCF1, PLCZ1, SPMIP1, CIMAP1B, H1-8, ANGPTL8, GIPC3, GBP2, MCHR1, TAS2R60, AANAT, ZAR1L, GPR132, PCDHB10, OASL, ACTL10, IZUMO4, PTTG2, KLF17, FPR2,
COL19A1, TPBGL, CCDC17, IRF5, CLDN24, CDSN, INSRR, SEMA3B, IL6, C1orf162, NPIPB9, NR1I3, TNFRSF14, TMPRSS11F, FNDC9, HMGCS2, TREH, C2CD4B, CCL18, P2RX2, C8orf89, MAD2L1, CFAP47, LRRC15, ADAM2,
ITGA8, TSNAXIP1, OR56A4, MAMDC4, GATAD2A, SPANXC, BTNL3, ETNPPL, LCN1, TBC1D10C, SAMD7, OCM, BCL2L15, AKR7A3, PSG3, EFCAB12, MSMP, POU4F3, LAMB4, LAMB3, CLEC18A, PGR, HIGD2B, ITGB2, ZC3H12D,
TPPP3, AGAP6, PLA2G12B, CRHBP, PNLIP, IGLL1, NOBOX, FKBP1C, PALMD, ASAH2, TCF21, APOL1, IL12A, OR56B4, CALML5, FGF10, PXT1, TMIGD3, POTEF, POTEI, CETP, AGBL4, TGM3, DNAJC22, ZNF648,
GP1BB, CEACAM21, CEACAM20, PF4V1, CLEC7A, TBPL2, GRIK1, C5AR2, ZFYVE26, FBLN7, GPA33, NRP2, ABHD17B, ARHGEF9, ADAM33, ZNF853, PLAGL1, TMEM61, PALM, YOD1, BUB1, MPIG6B, SLC9A9, SH3RF3, DNAJC2,
ACTL6B, GMPPB, EEF1AKMT2, SSPN, PSMD2, SMARCE1, PRKCB, CRIP1, ZNF534, ASCL3, PHACTR2, ACBD3, APOL6, DMAC2L, NRAS, RAG2, PCDHA3, CBX8, JSRP1, DNAAF4, GPC2, ALG8, RAB11FIP4, FAM124B, POLR1D,
BCDIN3D, DNAL1, CORO2B, CEP192, C1orf115, KDM4C, C1GALT1, TZMP1, NPRL3, COQ5

Decreased expression (84):
GDAP2 PCDHB12 PFKP NKAPD1 AOAH CCL27 CCL25 RSAD2 CIMIP4 GBA3 PKHD1 KLK7 HSH2D PODNL1 EPHB3 TGM2 GPRC5D ERVFRD-1 NFIX PKHD1L1 CDHR5 TMEM272 PGAM2 AKAP14 RTL5
GPR68 ZNF750 AMH CCDC83 PLPP4 PRB3 SLC6A12 LHFPL4 RAB24 ALPK1 CLNS1A CNP ZNF528 PTGES3L PSMD6 DHODH EPRS1 KCNAB1 ARSB GPR108 KLF13 CLDN7 HIPK4 ALX1 C1orf116
CA2 ZNF460 IGSF10 NAT2 DSC2 BEX5 IMP4 TGS1 SNX12 CHN2 ETS2 SYNGR1 AFF2 UQCC5 PCDHA6 CYBA RPS2 KLF5 GABRR2 VDR BATF2 PRMT8 TAS2R31 GPER1 LCK
KIF9 RASSF7 ANKLE1 RBKS AFAP1L2 POLR1F MORN3 GGT1 ERMARD
